Gene list: ZNF862
Species: Homo sapiens
Database: Harmonizome dataset CM4AI KOLF21J CRISPRi Gene Perturbation Atlas
Description: zinc finger protein 862.  (NCBI Entrez Gene Database, 643641)
Set type: gene perturbation
Association: gene-gene perturbation associations by differential expression of gene A following perturbation of gene B
Measurement: gene expression by RNA-seq

Increased expression (241):
KLHL31, SCGN, BSND, TMEM176A, PCDHB6, PCDHB8, HGD, UNC13C, GJB5, PAX8, PAX2, XCL1, VTN, UCN, NKX2-1, CDX2, IZUMO4, RLBP1, OR2A25, CYP26C1, FPR2, WEE2, ZACN, FGF21, ASB15,
ASB14, RSPO3, ASPG, S100A3, SPINK13, MUC20, PTK6, KRT72, BFSP2, GRIN2C, SULT6B1, SP6, MAS1, LOC105378220, LGI1, OC90, NUGGC, C11orf86, TCAF2, ANKRD34A, SPRR1B, PTGFR, HAS1, PCDH8, EDDM3A,
KCNIP3, CPB1, LVRN, TEX101, LRTM3, CPHXL, CCDC190, RNF227, CLXN, H1-6, GIPC3, DDC, CLDN14, PNLIPRP3, CXCL13, PLN, CLEC20A, EZHIP, CIROZ, CIMIP2C, FAM240C, WASH8P, LRRC8C-DT, PPIAP39, NHERF4,
PRRT1B, CD8B2, SMIM31, SERTM2, SMLR1, UGT1A10, ASB9, LEF1, MYH15, NHLRC1, HAPLN2, SCRT2, ULBP1, CATSPERD, CBLN3, MEOX1, CKM, CD48, APOBEC4, SLC9A2, DYNLRB2, ARL14EPL, MS4A5, ACE2, ARMC12,
OR2D2, SAMD11, OOSP1, PGA5, CCR7, ARMS2, VSX2, NR4A3, MORC1, HHATL, CXCR6, ANKRD63, OR10R2, TREH, MAB21L1, CCDC27, C2CD4A, IFNL4, LMOD3, CLDN34, C18orf63, OR56A3, FBXO39, CABP7, VAX2,
ZNF366, PCDHGB2, FNDC1, TMEM132E, SYPL2, CNTF, ENTPD2, OR2L3, IL19, LHX2, IGIP, KLHL10, TSPAN16, FAIM2, GPR150, KCNA2, C22orf31, DRC7, UPK1A, LHX9, NT5C1A, OTOP3, SEC14L3, DHH, TIPE2,
ZCCHC12, SEMG1, C8orf89, KLK12, KLK7, LRRC18, SDS, ITGA8, PSMA8, EPO, NLRP6, FUT3, CYP2J2, CLCA2, IL17F, RHAG, FOXG1, PCDHGA12, ATP6V0D2, DMRTC1, SDSL, SLC34A3, DUOXA1, POU3F2, NEUROD2,
PRSS57, SPDEF, NFE2, SLX1A, TSPAN32, GPT, BTBD16, SPINT4, TIGIT, AGR2, NR2F1, RASL11A, ILDR1, SGPP2, SLC43A2, DENND1B, E2F4, AP2A2, TMEM61, STK31, SHBG, ERICH6, TTC22, CACNB2, MIGA2,
PTMA, FOXL2NB, GREB1L, PRTG, FOXRED1, PIK3AP1, RASL12, TMEM114, AMIGO2, PBRM1, CCDC175, MORN5, TFR2, MAPK6, CACNA2D4, C8orf48, VAPA, C1orf53, PDZRN4, TAFA3, GBX2, KBTBD3, KCTD14, GNGT1, PLEKHA4,
ZNF695, CKAP2L, CTSD, FES, FAM217B, SMYD3, RTL4, YY1AP1, PDGFB, ZKSCAN3, SLC39A1, H2BC7, CHURC1, RBBP9, E2F3, TPBG

Decreased expression (95):
- OXTR (oxytocin receptor)
- PLIN5 (perilipin 5)
- ACCS (1-aminocyclopropane-1-carboxylate synthase homolog (inactive))
- RGPD6 (RANBP2 like and GRIP domain containing 6)
- ALOX15 (arachidonate 15-lipoxygenase)
- GALR3 (galanin receptor 3)
- COLEC10 (collectin subfamily member 10)
- TNFRSF13B (TNF receptor superfamily member 13B)
- ZNF436 (zinc finger protein 436)
- PTGDR (prostaglandin D2 receptor)
- ADIRF (adipogenesis regulatory factor)
- NANOS3 (nanos C2HC-type zinc finger 3)
- FGF18 (fibroblast growth factor 18)
- LRRC61 (leucine rich repeat containing 61)
- LGALS9 (galectin 9)
- NAPSA (napsin A aspartic peptidase)
- IRF4 (interferon regulatory factor 4)
- ABHD15 (abhydrolase domain containing 15)
- CCDC42 (coiled-coil domain containing 42)
- VN1R1 (vomeronasal 1 receptor 1)
- MLIP (muscular LMNA interacting protein)
- PLA2G2C (phospholipase A2 group IIC)
- CDK20 (cyclin dependent kinase 20)
- CRHR1 (corticotropin releasing hormone receptor 1)
- LOC124904542 (uncharacterized LOC124904542)
- ALX3 (ALX homeobox 3)
- TTC9B (tetratricopeptide repeat domain 9B)
- ZC3H11C (zinc finger CCCH-type containing 11C)
- PLEK2 (pleckstrin 2)
- JSRP1 (junctional sarcoplasmic reticulum protein 1)
- NOX1 (NADPH oxidase 1)
- EIF2S3B (eukaryotic translation initiation factor 2 subunit gamma B)
- CEP20 (centrosomal protein 20)
- HCN3 (hyperpolarization activated cyclic nucleotide gated potassium channel 3)
- DNAJC21 (DnaJ heat shock protein family (Hsp40) member C21)
- TLCD5 (TLC domain containing 5)
- MAP10 (microtubule associated protein 10)
- SLC16A7 (solute carrier family 16 member 7)
- HBEGF (heparin binding EGF like growth factor)
- CDC25A (cell division cycle 25A)
- TERF1 (telomeric repeat binding factor 1)
- PRR19 (proline rich 19)
- SPATA20 (spermatogenesis associated 20)
- SNAPC1 (small nuclear RNA activating complex polypeptide 1)
- PMPCA (peptidase, mitochondrial processing subunit alpha)
- SLC2A9 (solute carrier family 2 member 9)
- ASIC1 (acid sensing ion channel subunit 1)
- SLC8A3 (solute carrier family 8 member A3)
- COPS7A (COP9 signalosome subunit 7A)
- OTUD4 (OTU deubiquitinase 4)
- CCDC88B (coiled-coil and HOOK domain protein 88B)
- U2SURP (U2 snRNP associated SURP domain containing)
- PRXL2A (peroxiredoxin like 2A)
- ZNF367 (zinc finger protein 367)
- ATXN7L3 (ataxin 7 like 3)
- GDF3 (growth differentiation factor 3)
- MIX23 (mitochondrial matrix import factor 23)
- DONSON (DNA replication fork stabilization factor DONSON)
- ZNF521 (zinc finger protein 521)
- MIOS (meiosis regulator for oocyte development)
- PCDHGA6 (protocadherin gamma subfamily A, 6)
- WBP4 (WW domain binding protein 4)
- TRPT1 (tRNA phosphotransferase 1)
- GYPE (glycophorin E (MNS blood group))
- MTSS1 (MTSS I-BAR domain containing 1)
- TXNRD3 (thioredoxin reductase 3)
- ZFP64 (ZFP64 zinc finger protein)
- KLK1 (kallikrein 1)
- SLC27A1 (solute carrier family 27 member 1)
- ZBTB9 (zinc finger and BTB domain containing 9)
- KMT5C (lysine methyltransferase 5C)
- M6PR (mannose-6-phosphate receptor, cation dependent)
- ZIC1 (Zic family zinc finger 1)
- RBMS2 (RNA binding motif single stranded interacting protein 2)
- AKAP13 (A-kinase anchoring protein 13)
- BMP2K (BMP2 inducible kinase)
- MROH6 (maestro heat like repeat family member 6)
- WFDC1 (WAP four-disulfide core domain 1)
- SULT1A2 (sulfotransferase family 1A member 2)
- PLAAT1 (phospholipase A and acyltransferase 1)
- ATP5PB (ATP synthase peripheral stalk-membrane subunit b)
- ABO (ABO, alpha 1-3-N-acetylgalactosaminyltransferase and alpha 1-3-galactosyltransferase)
- IGSF6 (immunoglobulin superfamily member 6)
- DCAF12L2 (DDB1 and CUL4 associated factor 12 like 2)
- SLC9B1 (solute carrier family 9 member B1)
- MYL7 (myosin light chain 7)
- COX7A2L (cytochrome c oxidase subunit 7A2 like)
- CACNA1G (calcium voltage-gated channel subunit alpha1 G)
- CCDC15 (coiled-coil domain containing 15)
- POLR2H (RNA polymerase II, I and III subunit H)
- TM9SF2 (transmembrane 9 superfamily member 2)
- MYCN (MYCN proto-oncogene, bHLH transcription factor)
- ADAM11 (ADAM metallopeptidase domain 11)
- MOCS3 (molybdenum cofactor synthesis 3)
- IMPACT (impact RWD domain protein)
